Organism: Homo sapiens
Source: Enrichr library LINCS L1000 Chem Pert
Set type: genes differentially expressed after treatment with a drug or compound
Resource: https://clue.io/

Up-regulated or higher (26):
- EPHX2 (epoxide hydrolase 2)
- LSM14A (LSM14A mRNA processing body assembly factor)
- NR0B2 (nuclear receptor subfamily 0 group B member 2)
- BRAP (BRCA1 associated protein)
- ABHD2 (abhydrolase domain containing 2, acylglycerol lipase)
- NRXN2 (neurexin 2)
- PKLR (pyruvate kinase L/R)
- DDB2 (damage specific DNA binding protein 2)
- PTPRC (protein tyrosine phosphatase receptor type C)
- SOX11 (SRY-box transcription factor 11)
- WNT7A (Wnt family member 7A)
- EDA2R (ectodysplasin A2 receptor)
- GAPDH (glyceraldehyde-3-phosphate dehydrogenase)
- DTNA (dystrobrevin alpha)
- H2BC8 (H2B clustered histone 8)
- AOX1 (aldehyde oxidase 1)
- WSB2 (WD repeat and SOCS box containing 2)
- ELOVL6 (ELOVL fatty acid elongase 6)
- HAVCR1 (hepatitis A virus cellular receptor 1)
- APOE (apolipoprotein E)
- LOX (lysyl oxidase)
- NR0B1 (nuclear receptor subfamily 0 group B member 1)
- LMO4 (LIM domain only 4)
- CTTN (cortactin)
- TM4SF1 (transmembrane 4 L six family member 1)
- COPS7B (COP9 signalosome subunit 7B)

Down-regulated or lower (44):
PNLIPRP2, ARHGAP35, EED, RAB27A, FAS, CASP7, LSR, APOD, CEP68, APOC4, EPS8, ZC2HC1C, FOLH1, ECEL1, DOCK9, BRCA2, ENSA, BAHD1, STAMBP, BLCAP, PIP4K2B, CRY2, TGFBR2, CDC42BPA, ARHGAP33,
CDK10, ASGR2, SACK1E, COPE, BOLA1, RARB, GABRP, TEDC2, DLGAP1, MIA2, PMP22, GABRR2, ASH1L, CLU, CAPNS1, HFE, DNAJC9, PTGER4, ALPL

Gene list: CPC016 NPC 24H-BRD-K94841585-10.0
